GSE140322 3 V 1 IMATINIB HUMAN
Homo sapiens, Enrichr library RummaGEO DrugPerturbations 2025

Study: GSE140322
Set type: genes differentially expressed after treatment with a drug or compound
Resource: https://rummageo.com/

Up-regulated or higher (804):
A2ML1, AAAS, ABCA7, ABCA8, ABCB10, ABCB6, ABCD1, ABCG2, ABHD16A, ABHD3, ABI3, ABO, ABRAXAS1, ABTB1, ACAP3, ACHE, ACOXL, ACSF2, ACSF3, ACSL6, ACSM1, ACSS1, ADAM8, ADAMTSL4, ADAMTSL5,
ADD1, AGBL2, AGO4, AGPAT3, AGPAT4, AGRN, AHNAK2, AHRR, AHSP, AIDA, AK1, AKAP3, AKR1B15, ALAD, ALAS2, ALDH5A1, ALOX12, ALPP, AMDHD2, ANAPC2, ANK1, ANKFY1, ANKH, ANKRD36B, ANKRD36C,
ANKRD9, ANO2, ANO9, ANXA4, AP2A1, APOBEC3F, APOBEC3G, APPL2, ARHGAP23, ARHGAP28, ARHGAP45, ARID3A, ARRB2, ARRDC2, ART4, ARVCF, ASAH1, ASCL2, ASIC4, ASTN1, ATG4A, ATM, ATOSB, ATP13A3, ATP5IF1,
ATP6V0A1, B4GALNT1, BCL2L11, BEND6, BEST3, BLOC1S1, BLVRB, BMF, BPGM, BRCA2, BRIP1, BRME1, BSG, BTBD2, BTG2, BTRC, C10orf71, C11orf21, C12orf56, C14orf93, C1QTNF6, C21orf58, C3, C3orf62, C5,
CA1, CA3, CABLES2, CACFD1, CACNA1F, CADPS, CALCOCO1, CASTOR2, CASZ1, CATSPERG, CC2D1A, CCDC14, CCDC159, CCDC183, CCDC22, CCDC27, CCDC33, CCDC88B, CCDC92, CCM2, CCNDBP1, CCR7, CCS, CD83, CDK4,
CDK9, CDKN2C, CDT1, CELSR2, CENPM, CEP192, CERT1, CFAP70, CHST2, CHSY1, CHTF18, CIRBP, CITED4, CLCN3, CLCN7, CLDN5, CLEC2D, CLIC3, CLTRN, CMKLR1, CNPPD1, CNTNAP1, COL18A1, COL23A1, COL25A1,
COL9A1, CPEB1, CPNE2, CPQ, CPT1A, CR1, CR1L, CROCC, CRTAC1, CRTC1, CSAD, CSPG5, CTBP2, CTDSP2, CTSB, CTSE, CTSF, CUL9, CXXC5, CYB5R1, CYB5R3, CYBRD1, CYP20A1, CYP3A5, CYTL1,
DAAM1, DAPP1, DCAF11, DCST2, DDI2, DDX60L, DENND4A, DGCR6L, DGCR8, DGLUCY, DHDDS, DHFR, DHRS1, DHRS13, DIDO1, DIP2A, DMTN, DMXL1, DNA2, DNAH3, DNAH6, DNAJB2, DNAJC4, DNAJC9, DNASE1,
DNHD1, DNM1, DOCK3, DPF3, DSPP, DTX3L, DUSP21, DUXB, DYRK3, DYSF, E2F2, E2F4, E2F8, EEIG2, EFCAB13, EGFL8, EHBP1L1, EHD1, EIF4EBP2, ELAPOR1, ELOVL1, EMID1, EMP2, ENDOD1, ENTPD8,
EPB42, EPM2AIP1, EPOR, EPPK1, ERAP1, ERBB2, ERI2, ERMAP, ERV3-1, ERVK3-1, ESPN, EXD3, EXOC3L4, EXOC7, EZH1, FAHD1, FAIM2, FAM111A, FAM149B1, FAM20C, FAM53B, FAM89B, FANCA, FANCD2, FANCI,
FASTK, FAXDC2, FBXW4, FCHO2, FECH, FGFR3, FHDC1, FKBP1B, FKBPL, FLOT2, FLT3LG, FN3K, FN3KRP, FOXN3, FOXRED2, FRAT1, FRMD4A, FRYL, FSTL4, FYN, GAA, GAB3, GABPB2, GALNT10, GALNT14,
GALNT5, GALNT6, GAS2L1, GATA5, GBGT1, GCLC, GDPD5, GIMAP2, GLB1, GLIPR2, GLMP, GP1BB, GPLD1, GPR146, GPR176, GRN, GSTM2, GTF2IRD2B, GUK1, GYPB, GYPE, H3-3B, H4C15, HAGH, HAUS4,
HAUS5, HBA1, HBA2, HBE1, HBG1, HBG2, HBQ1, HBZ, HCN3, HDAC10, HDHD3, HELZ2, HEMGN, HEXD, HGSNAT, HMBS, HMGN2, HPS1, HSF4, HTRA2, IBA57, ICA1, ICAM4, IDUA, IFIH1,
IFIT3, IFNAR1, IGSF1, IKZF1, IL15RA, IL17RC, IL27RA, IL40, INHA, INPP4A, INSR, INTS3, INTS6L, IP6K1, IQCE, IQGAP2, IQGAP3, IQSEC1, IRF1, IRF7, ITGB3, JMJD7-PLA2G4B, KANK2, KAT2B, KCNN4,
KCTD2, KEL, KIAA0513, KIF19, KIFC2, KLF1, KLF10, KLF13, KLF3, KLHDC2, KLHL12, KLHL22, KLHL32, KNDC1, KNTC1, KRABD2, KRCC1, KRT13, LAGE3, LBX2, LEPROT, LGMN, LGR4, LMF1, LMF2,
LMNTD2, LMO2, LMOD1, LOC102723407, LOXL3, LPA, LRIG1, LRP10, LRP5, LRRC41, LRRC47, LRRC56, LRRC63, LTBP1, LTBP3, LTBP4, LYSMD4, LZTS1, MAN2B2, MAP2K3, MAP3K15, MARCHF2, MARCHF9, MAST3, MAVS,
MDK, MELTF, MFSD2B, MGST3, MIB2, MICALL2, MIGA2, MIMS2, MINDY4, MISP3, MLLT6, MMP23B, MOB1B, MOB3C, MPPE1, MRC2, MRGPRG, MROH1, MTERF2, MTMR12, MTURN, MXD3, MXD4, MXRA8, MYBL2,
MYH10, MYL4, MYO15B, MYO18A, MYO18B, MYO1E, MYO5B, NAGK, NANOS1, NAP1L5, NAPEPLD, NAPRT, NATD1, NBPF20, NDST1, NEB, NEK1, NEK9, NFIX, NHLRC4, NIN, NINJ2, NLRC5, NLRX1, NNT,
NOL3, NOX5, NOXA1, NPL, NPPC, NPRL3, NRBP2, NT5DC2, NT5DC4, NT5M, NXPH3, OAS3, OAT, OBSCN, OBSL1, OFD1, OGG1, OPTN, OR10Z1, OR2B6, OR4F3, OR52A1, OR52A5, OR6C76, OSBP2,
OSBPL5, PABIR3, PACS2, PACSIN1, PAFAH1B3, PAGE2, PALM, PANK2, PANX2, PARP10, PARP12, PARVB, PATL2, PBX2, PBXIP1, PCDH1, PCDHGA12, PCMTD2, PCNT, PCSK7, PDLIM7, PDPR, PELI3, PGM2L1, PHOSPHO1,
PHYHD1, PIEZO1, PIGQ, PIGU, PIGZ, PIK3AP1, PIK3R2, PISD, PKDCC, PKDREJ, PKLR, PKMYT1, PLAG1, PLAGL2, PLXNA3, PMEPA1, PODNL1, POLE, POLK, POLR2J3, POLR3C, POU6F2, PPARA, PPOX, PPP1R3E,
PPP2R2C, PPT2, PRDM11, PRDX2, PRICKLE1, PRKAB1, PRKN, PRMT2, PRR12, PRR5, PSD3, PSME1, PTH2R, PTPN9, PTPRF, PTPRN2, PYGO2, RAB36, RAB3IL1, RAB9B, RALGPS2, RASA4, RASA4B, RASGEF1C, RBM38,
RBM43, RBP5, RCCD1, RECQL4, REEP6, RESF1, RETREG2, REXO5, RFESD, RGCC, RGS12, RGS17, RHBDF1, RHCE, RHD, RIMS3, RING1, RIPOR3, RLN3, RNASEH2A, RNF123, RNF138, RNF145, RNF19A, RNF215,
RNPEPL1, RSAD2, RSRP1, RTL5, RUNDC3A, RXRA, SAMD9, SANBR, SAXO2, SCARF1, SCIN, SCNN1D, SCPEP1, SDSL, SEC14L2, SEC14L6, SELENBP1, SELENOH, SELENOP, SEPTIN5, SERHL2, SESN3, SETD1B, SFMBT1, SFRP5,
SFTPC, SFXN5, SH3BGRL2, SH3GLB2, SHARPIN, SHC2, SHC4, SHFL, SIPA1, SLC10A3, SLC12A7, SLC22A23, SLC22A4, SLC22A5, SLC25A37, SLC25A39, SLC25A45, SLC29A1, SLC2A1, SLC30A10, SLC34A3, SLC35E2B, SLC36A1, SLC39A8, SLC44A2,
SLC44A5, SLC45A3, SLC4A1, SLC4A8, SLC5A2, SLC66A1, SLC66A2, SLC6A9, SLC7A4, SLCO1A2, SLFN14, SMIM1, SMIM29, SMIM5, SNAI3, SNAP29, SNX22, SOD3, SOFU1, SORD, SPDEF, SPECC1, SPIRE2, SPMAP2L, SPRR2F,
SPTA1, SPTB, SS18L1, SSBP3, ST3GAL2, ST6GALNAC4, ST8SIA6, STAT2, STEAP3, STK10, STK17A, STK4, STMN3, STOML1, STOX1, STPG3, STRA6, STRADB, SWT1, TADA2A, TAL1, TANGO2, TAPBP, TAPBPL, TBC1D13,
TBC1D2, TBC1D24, TBC1D5, TCF24, TCF7L1, TECPR1, TECPR2, TESC, TF, TFR2, TFRC, THAP8, THRA, TINF2, TLCD4, TLN1, TMC6, TMC8, TMCC3, TMEM131L, TMEM14C, TMEM44, TMEM50B, TMEM63A, TMEM9B,
TMOD1, TMPRSS4, TMT1A, TNFRSF14, TNFRSF25, TNFRSF6B, TNK2, TNS1, TNS3, TNXB, TOB2, TONSL, TP53I3, TP53INP1, TP73, TPGS1, TPGS2, TPRA1, TRIM21, TRIM52, TRPC3, TSC22D1, TSC22D4, TSGA10, TSKU,
TSLIG3C, TSPAN17, TSPAN32, TSPAN5, TSTD1, TTYH2, TUBB, TUBB6, TUBGCP6, UBA7, UBE2L6, UBE2V1, UBTF, UBXN2A, ULK1, UNKL, UROD, UROS, VEGFB, VENTX, VILL, VPS8, VPS9D1, WASHC2A, WASHC2C,
WDR31, WDR5B, WDR81, WNK1, WNK4, WRN, XNDC1N, XRN1, YPEL1, YPEL3, ZBTB4, ZBTB7A, ZDHHC14, ZER1, ZFPM1, ZFTA, ZFTRAF1, ZFYVE19, ZFYVE26, ZFYVE27, ZGRF1, ZNF107, ZNF117, ZNF224, ZNF226,
ZNF229, ZNF251, ZNF268, ZNF273, ZNF33B, ZNF385B, ZNF417, ZNF431, ZNF474, ZNF493, ZNF510, ZNF527, ZNF528, ZNF530, ZNF554, ZNF594, ZNF652, ZNF665, ZNF696, ZNF713, ZNF76, ZNF776, ZNF83, ZNF844, ZNF862,
ZNF93, ZNFX1, ZSCAN26, ZSWIM8

Down-regulated or lower (687):
AAMP, ABCD3, ABCF2-H2BK1, ACAD11, ACLY, ACSL4, ACSS2, ACTN4, ACTR6, ADAM10, ADAM17, ADAM9, ADAMTS14, ADAMTS3, ADTRP, AGK, AHCTF1, AHI1, AIG1, AK2, AK6, AK8, AKAP11, ALDH1A2, ALDH6A1,
ALDH9A1, ALG3, ALG8, AMFR, AMPD2, ANXA1, AP1AR, AP1S1, APIP, APOL4, ARF3, ARG2, ARHGAP6, ARHGEF6, ARPC1B, ARPC2, ASCC1, ASL, ATAD1, ATIC, ATP2A2, ATP2A3, ATP5F1B, ATP5F1C, ATP5MC1,
ATP5MC3, ATP5MK, ATP5PB, B3GNT2, BCAP31, BCAT1, BCAT2, BCKDHB, BCL2L1, BFAR, BID, BOLA3, BPNT1, BUD23, BZW2, C1QBP, C2CD2L, C8orf88, CAB39L, CACYBP, CAP1, CARD11, CASS4, CAVIN2, CBFB,
CCDC169-SOHLH2, CCND2, CCSER2, CCT3, CCT4, CCT5, CCT6A, CCT7, CCT8, CD320, CD33, CD3D, CD52, CDC123, CDK6, CEP55, CEP70, CEP83, CFAP161, CFAP97, CFH, CHCHD10, CHCHD2, CISD1, CISH,
CKLF, CLIC1, CLNS1A, CLPB, CLUH, CMSS1, CMTM6, CNIH1, CNKSR3, CNOT1, CNOT7, CNST, COCH, COL15A1, COLGALT2, COMT, COTL1, COX5A, CPNE3, CPNE8, CREM, CSNK2A2, CSRNP1, CTPS1, CTSC,
CTSH, CYB561, CYB5B, CYCS, CYP51A1, DAPK1, DAZAP1, DBI, DCAF13, DCHS2, DCTD, DCUN1D5, DDOST, DDX10, DDX18, DDX5, DDX56, DESI2, DHCR7, DHX30, DIAPH1, DIMT1, DIRAS3, DLAT, DMAC1,
DNAAF5, DNAJA3, DNAJC1, DNAJC12, DNMT3B, DOCK11, DPAGT1, DPH2, DSG2, ECHS1, ECM1, EEA1, EFTUD2, EIF2B1, EIF3I, EIF4A1, EIF4A3, EIF4EBP1, EIF4G1, EIF4G3, EIF5AL1, EIF6, EML4, ENO1, ENPP3,
EPB41L2, EPHX2, ERCC2, ERH, ERO1A, ESR2, ESRRB, ESYT1, ETV1, ETV4, ETV5, EXOC6, EZH2, FAM216A, FAM3C, FAM89A, FARSB, FASTKD4, FBXO45, FCGR2A, FCHO1, FDPS, FDX1, FGF13, FGFR4,
FKBP4, FLNA, FLNB, FMNL1, FN1, FNBP1, FNDC3A, FNDC3B, FYTTD1, GABRG1, GAGE1, GAGE12F, GAGE12G, GAGE2A, GALE, GALNT1, GALP, GAN, GARS1, GART, GATA2, GEMIN5, GGA1, GK, GLRX3,
GLS2, GLUL, GMFB, GNG12, GNL3, GNPNAT1, GOLT1A, GOT2, GPSM3, GPT2, GRID1, GRPEL2, GRSF1, GTF2E2, GTPBP4, HAPSTR1, HAX1, HDAC7, HDDC2, HEATR1, HECW2, HELB, HEPH, HERPUD1, HES6,
HHEX, HJV, HLA-E, HMGCR, HMGCS1, HNRNPK, HNRNPR, HOOK2, HRC, HS3ST3B1, HSD17B10, HSD17B12, HSD17B7, HSP90AB1, HSPA13, HSPA4L, HSPA9, HSPD1, HYCC1, HYOU1, IARS1, IARS2, IBTK, ICAM1, IDH3A,
IDI1, IFITM1, IL16, IL2RG, ILF2, IMPA1, IMPDH1, INTS10, INTS13, INTS9, IPO4, IQGAP1, IRGQ, ITGA5, ITGB1, ITM2A, ITPR1, JAK1, KCNQ5, KCTD10, KIF21B, KIF2A, KIF5B, KIFC3, KRT18,
KRT8, KSR1, KYAT3, LACTB, LAPTM4B, LARS2, LCLAT1, LDHB, LDLR, LEPROT, LEPROTL1, LETM1, LGALS1, LIMA1, LIN28B, LMAN1, LMBR1L, LOC102724023, LOC102724560, LRIG3, LRP8, LRPPRC, LRRC8C, LSG1, LTV1,
LY6E, LYPLA1, LYRM4, MANF, MBNL2, MCCC2, MCFD2, MCTS1, MDH1, MDH2, MED12, MGST1, MIMS1, MLLT11, MPC1, MRAP2, MRPL13, MRPL16, MRPL21, MRPL24, MRPL3, MRPL30, MRPL4, MRPL47, MRPS18B,
MRPS22, MSMO1, MSN, MTHFD1, MTHFD2, MTIF2, MUSK, MVK, MYADM, MYB, MYBBP1A, MYC, MYCBP, MYL12A, MYL12B, NAMPT, NANOS3, NARS1, NAT10, NCAM2, NCAPG, NCKAP1, NDC1, NDUFA9, NDUFAB1,
NDUFAF2, NDUFAF4, NDUFC2, NDUFS2, NDUFS5, NDUFV2, NFIL3, NFKB2, NGLY1, NHP2, NIPSNAP1, NKRF, NLE1, NLN, NME1, NME2, NME7, NMU, NOC2L, NOC3L, NOL11, NOL7, NOLC1, NOMO1, NOP16,
NPM1, NPM3, NPR2, NQO1, NQO2, NR6A1, NRIP1, NT5DC3, NUCB1, NUCKS1, NUDCD1, NUDT5, NUP93, OGFOD1, OTUD6B, OXCT1, PAICS, PAK1IP1, PALMD, PARK7, PCSK9, PDCD11, PDCD2L, PDE4DIP, PDIA3,
PDIA4, PDIA6, PEA15, PEBP1, PELI1, PES1, PFAS, PFN1, PGAM5, PGRMC1, PHACTR2, PHB1, PHB2, PHTF2, PIGA, PIGU, PIH1D1, PIK3CG, PIM2, PIMREG, PINX1, PIP5K1A, PIWIL4, PKM, PLAU,
PLCL1, PLEKHA8, PLP2, PLRG1, PLTP, PNO1, PNPT1, POGK, POLR1B, POLR1F, POLR2B, POLR3B, POLR3E, POLR3G, POMP, PPIA, PPIB, PPID, PPIF, PPP1R26, PPP5C, PRDX1, PRDX3, PRELID1, PRKCB,
PRMT1, PRMT5, PRNP, PROS1, PRR16, PSAT1, PSMA6, PSMB1, PSMB2, PSMB3, PSMD13, PSME3, PTCD3, PTGES2, PTPN1, PUM3, PYCR1, QPCTL, RAB11FIP1, RAB27A, RAB31, RAB4B, RAB8B, RABEPK, RAC2,
RAN, RANBP1, RAP1B, RAP2B, RASSF3, RBM28, RCHY1, RCSD1, RDH11, RETSAT, RIOX2, RIPK2, RNGTT, RNMT, RNPEP, RPE, RPF2, RPL39L, RPN2, RPS6KA3, RRBP1, RRP12, RRP9, RSL24D1, RUVBL1,
RUVBL2, S100A11, S100A9, SAE1, SAMD5, SAMSN1, SCAMP3, SCAND3, SCARB1, SCFD2, SCN9A, SCOC, SDF2L1, SDHAF3, SDHB, SEC14L3, SEH1L, SEPTIN9, SERINC3, SERPINB1, SET, SF3A3, SGPL1, SGPP1, SH3BGRL,
SH3BGRL3, SHMT2, SINHCAF, SKIC8, SLC16A1, SLC25A15, SLC25A33, SLC2A14, SLC2A3, SLC35F2, SLC39A14, SLC4A7, SLC6A6, SLC7A6, SLIRP, SMAP2, SMIM30, SMYD3, SNAP23, SNCG, SNRPB, SNRPC, SNRPD2, SNRPE, SNRPG,
SNX10, SOAT2, SOCS2, SORT1, SOSTDC1, SPCS3, SPRED2, SPTAN1, SPTBN1, SRFBP1, SRGN, SRMS, SRPRB, SSBP1, SSBP2, STARD4, STAT5A, STING1, STK4, STOM, STON2, SUMF2, SUPV3L1, TAF4B, TBC1D7,
TCOF1, TFAM, TFPI, TGFBR1, TGFBR3, TIMM17A, TIMM44, TIMM50, TIMP1, TM6SF1, TMBIM6, TMED10, TMED2, TMED5, TMEM147, TMEM156, TMEM209, TMEM231, TMSB10, TMSB4X, TMX2, TNFRSF10A, TNFRSF10B, TNFRSF8, TNIK,
TNPO1, TOMM22, TOMM5, TOMM6, TOX4, TP53BP1, TPM3, TPM4, TPMT, TPP2, TRAP1, TRIM44, TRIM6-TRIM34, TRPV2, TSEN15, TSR1, TUBE1, TUFM, TXNDC12, TXNDC17, TXNRD1, UAP1, UBA6, UBAC2, UBE2G2,
UBE2N, UCHL3, UNC13D, UQCRQ, URB1, URI1, USP5, UTP15, UTP6, VARS1, VASP, VDAC1, VIM, VMA22, VMP1, VPS72, VSIG2, VSIG4, WARS1, WDR12, WDR3, WDR36, WDR43, WDR77, WRNIP1,
XBP1, XPO5, XPOT, XRCC5, XRN2, YARS1, YES1, YIF1B, ZFR, ZNF146, ZNF589, ZYX
